CPC006 SW948 6H-ct-200783-10.0
Homo sapiens, Enrichr library LINCS L1000 Chem Pert

Set type: genes differentially expressed after treatment with a drug or compound
Resource: https://clue.io/

Up-regulated or higher (111):
- AASS (aminoadipate-semialdehyde synthase)
- ABCC6 (ATP binding cassette subfamily C member 6)
- ABCC8 (ATP binding cassette subfamily C member 8)
- ACTB (actin beta)
- ACTL7B (actin like 7B)
- ACTL8 (actin like 8)
- ADH5 (alcohol dehydrogenase 5 (class III), chi polypeptide)
- AHCYL2 (adenosylhomocysteinase like 2)
- AKAP8L (A-kinase anchoring protein 8 like)
- ANKRD12 (ankyrin repeat domain 12)
- AP1M2 (adaptor related protein complex 1 subunit mu 2)
- AP3B1 (adaptor related protein complex 3 subunit beta 1)
- APOE (apolipoprotein E)
- ASMTL (acetylserotonin O-methyltransferase like)
- BCL6 (BCL6 transcription repressor)
- BFSP2 (beaded filament structural protein 2)
- C11orf71 (chromosome 11 open reading frame 71)
- C5 (complement C5)
- CALM3 (calmodulin 3)
- CAP1 (cyclase associated actin cytoskeleton regulatory protein 1)
- CAT (catalase)
- CAV1 (caveolin 1)
- CCDC59 (coiled-coil domain containing 59)
- CCL17 (C-C motif chemokine ligand 17)
- CCL25 (C-C motif chemokine ligand 25)
- CCND2 (cyclin D2)
- CD44 (CD44 molecule (IN blood group))
- CDHR1 (cadherin related family member 1)
- CDV3 (CDV3 homolog)
- CEP97 (centrosomal protein 97)
- CFAP298 (cilia and flagella associated protein 298)
- CLEC16A (C-type lectin domain containing 16A)
- COQ6 (coenzyme Q6, monooxygenase)
- COQ8A (coenzyme Q8A)
- CREM (cAMP responsive element modulator)
- CTBP1 (C-terminal binding protein 1)
- CTBS (chitobiase)
- DECR2 (2,4-dienoyl-CoA reductase 2)
- DICER1 (dicer 1, ribonuclease III)
- DOCK6 (dedicator of cytokinesis 6)
- EDAR (ectodysplasin A receptor)
- EDEM2 (ER degradation enhancing alpha-mannosidase like protein 2)
- EDEM3 (ER degradation enhancing alpha-mannosidase like protein 3)
- EP300 (EP300 lysine acetyltransferase)
- EPB41L2 (erythrocyte membrane protein band 4.1 like 2)
- EPS15 (epidermal growth factor receptor pathway substrate 15)
- EPS8 (EGFR pathway substrate 8, signaling adaptor)
- EPS8L1 (EPS8 signaling adaptor L1)
- ERG (ETS transcription factor ERG)
- ERLIN1 (ER lipid raft associated 1)
- GAR1 (GAR1 ribonucleoprotein)
- GNAT1 (G protein subunit alpha transducin 1)
- HBB (hemoglobin subunit beta)
- HEBP1 (heme binding protein 1)
- HLF (HLF transcription factor, PAR bZIP family member)
- HLTF (helicase like transcription factor)
- HNF4G (hepatocyte nuclear factor 4 gamma)
- HSP90B1 (heat shock protein 90 beta family member 1)
- HSPG2 (heparan sulfate proteoglycan 2)
- HTR5A (5-hydroxytryptamine receptor 5A)
- HUNK (hormonally up-regulated Neu-associated kinase)
- IDH3B (isocitrate dehydrogenase (NAD(+)) 3 non-catalytic subunit beta)
- INVS (inversin)
- ITGB3 (integrin subunit beta 3)
- ITIH3 (inter-alpha-trypsin inhibitor heavy chain 3)
- KDM4C (lysine demethylase 4C)
- KLHL21 (kelch like family member 21)
- LOX (lysyl oxidase)
- LOXL1 (lysyl oxidase like 1)
- LSM14A (LSM14A mRNA processing body assembly factor)
- MELK (maternal embryonic leucine zipper kinase)
- MVB12B (multivesicular body subunit 12B)
- NPAS1 (neuronal PAS domain protein 1)
- NPBWR2 (neuropeptides B and W receptor 2)
- NPHS1 (NPHS1 adhesion molecule, nephrin)
- NR2F6 (nuclear receptor subfamily 2 group F member 6)
- ODR4 (odr-4 GPCR localization factor homolog)
- OLFML2B (olfactomedin like 2B)
- OR10H2 (olfactory receptor family 10 subfamily H member 2)
- P4HA2 (prolyl 4-hydroxylase subunit alpha 2)
- PATJ (PATJ crumbs cell polarity complex component)
- PDE6G (phosphodiesterase 6G)
- PDLIM4 (PDZ and LIM domain 4)
- PHGDH (phosphoglycerate dehydrogenase)
- PKP3 (plakophilin 3)
- PLIN3 (perilipin 3)
- PMP22 (peripheral myelin protein 22)
- POLD4 (DNA polymerase delta 4, accessory subunit)
- PRCP (prolylcarboxypeptidase)
- PRPSAP2 (phosphoribosyl pyrophosphate synthetase associated protein 2)
- PTK2B (protein tyrosine kinase 2 beta)
- RASGRP2 (RAS guanyl releasing protein 2)
- RITA1 (RBPJ interacting and tubulin associated 1)
- RNF34 (ring finger protein 34)
- SCYL3 (SCY1 like pseudokinase 3)
- SH3BP5 (SH3 domain binding protein 5)
- SLC27A3 (solute carrier family 27 member 3)
- SLC35A1 (solute carrier family 35 member A1)
- SNCA (synuclein alpha)
- SPDL1 (spindle apparatus coiled-coil protein 1)
- STUM (stum, mechanosensory transduction mediator homolog)
- STX1A (syntaxin 1A)
- SYNGR3 (synaptogyrin 3)
- TAF5 (TATA-box binding protein associated factor 5)
- TRIM13 (tripartite motif containing 13)
- UBE2C (ubiquitin conjugating enzyme E2 C)
- UBQLN2 (ubiquilin 2)
- UTP14A (UTP14A small subunit processome component)
- VIPAS39 (VPS33B interacting protein, apical-basolateral polarity regulator, spe-39 homolog)
- WASHC4 (WASH complex subunit 4)
- ZNF586 (zinc finger protein 586)

Down-regulated or lower (90):
ACHE ADAM5 AGPAT1 AKR1C1 AKT1 ALDH4A1 AP3S2 APMAP AQP1 ARID5B ARNT ATP6V0A2 ATXN10 AUP1 BHLHE40 BZW1 CACNA1I CARTPT CCDC33 CCDC40 CCHCR1 CD209 CD7 CDKN2D CEP164
CERS4 CHCHD7 CHI3L1 CHIC2 CHKA CLK4 CNTNAP1 COPB2 CRY1 CRYZ CYFIP2 DCTN1 DDX19A DNAJC1 DOK4 DSCR4 EHD1 EIF4A1 EMC7 ENPP1 EPB41L2 ETF1 FBN1 FCER1G FEZ2
FGF2 GABRA4 GATA2 GATA3 GFPT1 GM2A GOLPH3L GRB10 GUF1 HACD3 HAND2 HLA-DRA HNRNPL HOXB8 HSPA1A IDS IQGAP1 ITFG2 JADE2 KIAA0319L LHCGR MRPL19 NFKB2 NRAS OXA1L
PHKB PRKACA PUM2 RFX5 RPL39L RUVBL1 RXYLT1 SBSPON SMNDC1 SPAG7 TDRD3 TMEM230 XBP1 ZMYM2 ZNF768
